# CLK4 knockdown 96h HT29

Organism: Homo sapiens
Source: Enrichr library L1000 Kinase and GPCR Perturbations
Set type: genes differentially expressed after knockdown, knockout, mutation or overexpression of the named gene
Resource: https://clue.io/

Up-regulated or higher (300):
ABCB8, ABCC6, ACAD10, ACADSB, ACLY, ACO2, ACSM1, ACTL7B, ADAMTS13, ADAMTS7, ADAP1, ADGRG3, AGFG2, AIRE, ALG12, AMELY, ANKMY1, AP3S2, APBA1, ARFRP1, ARHGAP1, ARHGEF11, ARHGEF18, ARPIN, ASCL3,
ASIC3, ATG10, ATG13, ATG2A, ATG4A, ATP8B3, BAIAP3, BCL2, BEST1, BOK, BTRC, C22orf46P, CAB39L, CACFD1, CACNA1I, CAPN11, CASP3, CBLB, CCDC186, CCDC33, CCDC70, CCDC85B, CCDC9, CDC42EP2, CDK6,
CDKL5, CDON, CEBPB, CFAP410, CGREF1, CHMP3, CHRND, CLCN1, CLN3, CNOT2, COL19A1, COMT, COPE, COQ4, CRKL, CRY2, CRYBA4, CRYBB1, CRYBB3, CT62, CTSD, CYB561, CYLD, CYP4F12, CYREN,
DENND1B, DGCR2, DGKQ, DHRS7, DHX29, DHX58, DIABLO, DLGAP4, DNAAF8, DNAH6, DNAI2, DNM2, DOCK6, DOP1A, DOP1B, DTX2P1-UPK3BP1-PMS2P11, EBI3, EIPR1, ENTPD2, EPHA1, EPN1, ERBB3, ERCC5, ERICH1, ETV1,
FAM53B, FBXO41, FFAR2, FGF17, FGFR2, FKBP8, FLT1, FNDC8, FOXO4, FRS2, FSTL3, FUT9, GAA, GABRB2, GAD2, GCM1, GJA8, GNAT1, GOLGA1, GOLGA5, GP9, GRIP1, H3C6, HCG9, HCRTR1,
HDLBP, HECTD4, HEMK1, HKDC1, HMGA2, HNF1A, HNF4A, HPS1, HSD17B10, HSPA9, HTR1E, HTR4, IDUA, IGF2R, IGHG1, IKZF1, IL17B, IL18RAP, IL21R, IRF5, JMJD4, KAZALD1, KCNA3, KCNE2, KIR3DL1,
KLHL22, KRTAP5-9, KSR1, KXD1, LAMTOR2, LDLR, LGI2, LMAN2, LMBR1L, LOC729799, LOC80054, LONP1, LRCH4, LRPPRC, LYN, LYRM9, MAGEL2, MAP1A, MAP2K2, MAPKAPK5-AS1, MCHR1, MCPH1, MED12, MPC2, MTMR10,
MTSS1, MTUS2, MVK, MYL5, MYO10, NADK, NAGLU, NBR1, NCSTN, NOP14-AS1, NR1H2, NR1I2, NR2F6, NR6A1, NSUN3, NT5M, NUDT7, OGFOD2, OR51E2, OR7A10, OR7C1, OSGIN2, PAK4, PARD6B, PBXIP1,
PCDHGA1, PDE7B, PEX16, PFKL, PHF21A, PHF3, PHYHIP, PIGO, PKNOX1, PLCH1, PLEKHG6, PLPPR3, PLXNB2, POLD4, PPP2R1A, PPP4R3B, PRKCSH, PROP1, PTPN6, RAB1A, RAB27A, RBM15B, RBMXL2, RCE1, REST,
REX1BD, RGCC, RGR, RHEB, RIN3, RNASEL, RPS28, RPS6, SDC1, SERINC3, SETD1B, SETD2, SIX3, SLC26A10P, SLC5A5, SMARCA2, SNX7, SPACA1, SPTBN2, SSTR1, ST8SIA2, ST8SIA3, STAP2, STK25, STK38,
STXBP2, SUGP1, SULT1A2, SUPT7L, SYF2, TAS2R3, TBX10, TCF20, TGFB3, TKFC, TLN2, TM9SF4, TMEM106B, TMEM222, TMPRSS2, TP53AIP1, TP53I11, TRAPPC6A, TRIM46, TRIM52, TRMO, TRPC4AP, TSC22D3, TSGA10, TTC12,
TTC21B, TTC38, UFC1, USH1C, VAV2, VPS13C, VPS33B, WDR55, WIZ, YIPF3, YJU2, ZBP1, ZBTB39, ZDHHC24, ZER1, ZFPL1, ZNF274, ZNF335, ZNF350, ZNF358, ZNF446, ZNF614, ZNF79, ZSWIM1, ZZEF1

Down-regulated or lower (300):
RRH FANCA RPL12 OTUD7B SMC4 HOXD13 MORC1 RARS2 GNAS RPS14 HDAC3 BPNT1 NUP85 TRPC3 SCAND2P CHRNB3 RPLP1 MAGEB4 DDO ZBTB33 PDGFB STAMBPL1 PDPR SLC35F2 KRT38
THAP11 TIGD6 MAGEC2 H2BC13 PPIAL4A ANKRD36BP2 RRP8 TTLL5 SAMD4A TMC7 PYGO1 HS3ST1 THPO TAPT1 SLC66A3 NDUFAF5 KLF17P1 PURG SCN11A BTF3 PMCHL1 HRH4 NHLH2 RPS6KA6 AFG2B
ZNF81 CYSLTR1 TRAIP CYLC1 MTMR7 KIF2C TFDP3 HCFC1 MPPED1 AGGF1 FAM66D KCTD2 MYCBP PCDHGB6 GDAP2 ZNF440 E2F1 RPL27 OR2B6 RPL32 RNPS1 KRTAP4-7 DSCC1 PDE6C DMC1
ARHGAP11A AFF2 MAML3 TADA2A CEP41 PTTG2 NDST2 ZNF695 KRT37 MMP16 IFNW1 IFT25 KIF24 ADCY1 ADGRF1 F2RL3 SMIM2 PHC3 GFM1 HS3ST3B1 MADCAM1 TPT1 UTP25 HOXD12 HEXA-AS1
GTPBP10 LOC100131825 EEF1G LHCGR IFNA16 PRO2964 LCMT2 GINS3 TNNI3K PPP1R3A ZNF696 DELEC1 LOC100131510 THNSL1 PIK3R4 MGC13053 FAM90A1 NEUROD2 GAPDH UMPS FAM13C TAP2 CADM4 DCAF17 OR1F2P
PPP2R5E NPAS3 PDE6A CDH9 GEMIN2 RPS2 SP3P IFNA6 OR7E24 SPICE1 PRDM9 FAM224A MYT1 JMJD6 IFNA14 PRO2012 RPLP0 FBXO40 NFATC2IP LPAL2 PCDHB11 ZNF355P RPS18 PBX2 ATXN3
GPR135 CCDC121 CHRNB4 EDDM3A EPHA5 IFNA8 SLITRK2 OR2J2 GNL3LP1 BTC NLGN3 KIAA0408 LOC100294145 PRKRA RPL19 TBX1 CD2BP2 WNT8B RAD51B PCDH11X SNX29P2 CRYBB2P1 NENF RPL7 IL17A
PAX4 PAPOLB ZNF234 MAGEC1 RPL30 OR3A2 SPO11 RPL9 EEF1A1 SEMG2 RPL37 KRT76 RPL7A PCDHA2 SSX7 ECH1 USP49 ADAMTS8 OPRM1 SPAM1 IFNA4 C8A AKIRIN2-AS1 TIMELESS ECE2
RPL23A CNGB1 TAS2R9 DBF4B NEK1 VPS50 TTTY2 HCG4B LOC100131298 HERC3 PPEF2 PTPN1 SPRED2 RPS24 MIA2 TIMM50 TAS2R7 UBA6 OR2F1 DLGAP1 RPS12 S100A6 RPS4X GPX5 CENPQ
GALR1 OR2B2 SLC14A2 IFNA5 RPS29 AVPR1A MCM3 BFSP2 POLR2I DDX28 GSTCD ASIP GON4L N4BP2L1 FGF5 RASGRF1 CRYGA LILRP2 CFAP43 PSME1 RPS13 EDRF1 ACTG1 ADGRV1 CDY1
ZNF549 FAM135A ZNF362 TP73 RPL4 ADAMTS20 DIAPH2-AS1 RPL41 PSPN RPS3A LOC441204 OR1E1 USH2A TLL1 IFNA10 C3orf36 FBXO28 PLK4 NRF1 ZNF157 ZNF442 TRIM48 BTG4 PKD1L1-AS1 GPATCH4
RPA2 DHODH SLC25A30 CLASP2 BRCA1 BUB1 MYH15 DPH2 SCN7A ZKSCAN5 ICAM4 GFOD2 MASP1 ZNF674 CRACDL FGF23 ADAM5 AP4E1 RPS10 SLCO1A2 BRSK2 ZCCHC4 ANKRD2 WDR59 NCKIPSD
